Gene set: LRAT
Organism: Homo sapiens
Source: Harmonizome dataset CM4AI KOLF21J CRISPRi Gene Perturbation Atlas
Set type: gene perturbation
Association: gene-gene perturbation associations by differential expression of gene A following perturbation of gene B
Measurement: gene expression by RNA-seq
lecithin retinol acyltransferase (phosphatidylcholine--retinol O-acyltransferase). The protein encoded by this gene localizes to the endoplasmic reticulum, where it catalyzes the esterification of all-trans-retinol into all-trans-retinyl ester. This reaction is an important step in vitamin A metabolism in the visual system. Mutations in this gene have been associated with early-onset severe retinal dystrophy and Leber congenital amaurosis 14. Alternative splicing results in multiple transcript variants. [provided by RefSeq, Aug 2014] (NCBI Entrez Gene Database, 9227)

Increased expression (215):
CLDN5, OR52A5, TSGA13, CD160, PCDHB6, SOX18, TOMM20L, NRAP, TKTL1, FETUB, ZNF717, ADGRE1, ADGRE3, PTPRH, GPR160, TMEM229A, SYCP1, P2RY8, MS4A6E, COLEC10, SCG2, ROBO4, CTRL, GDNF, ASB12,
KCNE1, TTLL8, SLC35B4, COL15A1, SPINK13, SETSIP, GPR101, MUC22, LBX2, ACOT12, C9orf152, C2orf80, TUBB1, MYOM2, PECAM1, AVPR2, NCKAP1L, ABCG5, PTGER1, ZNF556, GNAT3, TDRD1, MYO1G, ERVFRD-1, LOC107986837,
HAO2, ALDOB, USP3, CLEC10A, AVPR1B, HTRA4, TCERG1L, HEY1, TAF9B, TBC1D3L, TIMM29, HTD2, OR56B2, CIMIP2C, IRF2-DT, NOTCH2NLB, TMEM270, JAML, TAFA5, CCN6, CPHXL2, MYOCOS, MUSTN1, C1QTNF9B, C1QTNF1,
SCN7A, C1QL2, TFEC, S1PR1, CACNA1S, LRIT3, ULBP1, CKM, OLAH, SPDYC, FGFBP1, ADRB3, PROZ, TREX2, FCMR, TSPAN1, OR51M1, GATA5, RNF183, DLK1, HAL, HPR, HMX1, HUS1B, LY6G6C,
BRDT, TTC16, ANKLE2, ABCG8, GFI1B, SAMD7, MAPKAPK2, IL17REL, NPIPB15, PIP, KLHDC8A, GNG8, MAP3K19, NR5A1, ZMYND12, ECM1, NOG, RGS18, APOC2, CDH15, NPBWR1, MAMLD1, TRADD, FOXE3, TBC1D10C,
P2RY13, JAKMIP3, COX7B2, BTNL8, MAPK9, PIH1D2, TNR, IL1B, RGSL1, HOPX, TMIGD3, DAND5, NBEAL1, SLN, ZC2HC1B, NFE2, ZNF658, ROS1, SGMS2, C17orf78, IL37, ABI3, CD22, GBX2, EVPL,
RIIAD1, TMEM132C, RNASE6, DRC7, BTBD17, TWIST1, TPH1, XCR1, TGM3, NOBOX, PXT1, USP32, LHX2, HMGB4, FGF16, GCM1, CHAD, CYP2W1, MSLN, RTN4RL1, SLC25A31, LY6G6D, ROM1, OSBPL1A, REEP6,
ZNHIT1, MPZL2, PAX7, EGFL6, MARCHF7, DIP2C, ZNF536, CIBAR1, CHCHD6, TP53BP2, AP4B1, STRIP1, FABP6, ESD, G2E3, ZNF155, PLCL2, CNPY4, KMT5C, PEX14, MAST2, NPR1, GANC, MORC4, ZNF747,
TROAP, PASK, DNAJC1, UGT3A2, ZCCHC14, EIF4G1, TRIM2, GALM, HPCAL4, NLGN3, ESYT1, STK32C, OR2A7, DENND1A, CLSTN1

Decreased expression (123):
CD36, ZNF230, LZTFL1, CCT2, PNP, NLRC5, TMEM175, EDA2R, GP6, RAD51C, APLN, MVK, LHCGR, SUSD2, ZNF672, DPH6, EFEMP2, GRIK1, FBN2, ITGB1BP2, GPAA1, GNRH1, SLC30A10, IFI16, SLC24A3,
SH2D3C, AIDA, OAZ3, PINK1, YWHAB, SLC12A5, DOK3, RASL11B, ELFN1, ATP5PF, ADGRL3, NUDT4B, CSNK1G1, SP140L, CHST1, SNX27, MBD1, TMEM139, LCAT, DNMT3B, PCDH19, TMEM230, TNFRSF10A, UCP2, ACTL6B,
PYY, RXRB, ANGEL1, OR52H1, TLDC2, KLHL31, GPR20, RUNX3, SLC9C2, SLC5A11, PAX5, CACNG2, ARSI, ASIC4, KCND3, KCNIP3, PANO1, ERVV-2, HLA-DOB, FCN3, HK3, TIGIT, APOB, SAMD5, SLC22A24,
CLEC4C, GLOD5, WFDC1, NTN5, CDH22, SNAI2, C10orf90, NMBR, DPH1, MYL5, SLC38A7, GABRB1, SOX9, ZMYM6, ZNF707, LRAT, SCARB2, BBOX1, CYTH3, CDHR4, PMS2, TSPAN17, MOGS, OMA1, GMPPA,
PTEN, TRIM25, CEP19, MIPOL1, LDLR, SLFN5, SYS1, THRAP3, SMIM11, NR4A2, DZIP1, THAP5, RIC8B, RPS7, TP53INP1, FRMD5, NOX4, OSBPL10, RAPH1, NEK6, WIPF1, MED30, TMEM101
